# 614 7033 4267

Organism: Homo sapiens
Source: Enrichr library LINCS L1000 Chem Pert Consensus Sigs
Set type: genes differentially expressed after treatment with a drug or compound
Resource: https://maayanlab.cloud/sigcom-lincs/#/Download

Up-regulated or higher (246):
ABCC5, ABHD17B, ACOX2, ACTB, AK4, AKR1B10, AKR1C2, AKR1C3, ALDH1A1, ALDH2, ANXA1, ANXA5, ANXA6, AP1S1, AP1S2, ATAD2, ATP5MC2, BCAT1, BCL2, BCR, BMI1, BPHL, CAMK2N1, CAND1, CAPN7,
CAPNS1, CAPZB, CARHSP1, CAV1, CAV2, CCNB1IP1, CD14, CD151, CD163, CD164, CD52, CD55, CDC20, CDC25B, CDC42, CDO1, CES1, CHN2, CHP1, CIAO3, CLDN4, CNN3, COBL, COG7, COPA,
COPE, CPM, CPVL, CRYBG1, CRYM, CST3, CTSH, CTSZ, CUX2, CXCL10, CXCL13, DAPK1, DAZAP2, DHTKD1, DIO2, DLST, DNM1L, DUOX2, DVL3, EEIG1, EFHD1, EIF4H, ELAVL1, ENO2, ERGIC2,
EZR, F12, F13A1, F2R, FAM3C, FAR2, FLNA, FRS2, FUCA1, FXYD5, FZD6, G6PD, GALNT6, GANAB, GCLC, GDE1, GIMAP5, GLB1L2, GLUL, GNA11, GNA13, GNPTAB, GOLT1B, GPRC5A, GPRC5B,
GRB14, GSTA4, GTF2I, GTF3C1, HIPK3, HK1, HLA-B, HLA-DPA1, HLA-DPB1, HLA-E, HLA-F, HP1BP3, HPGD, IFI16, IFITM2, IGFBP5, IGFBP6, IL13RA2, IL6ST, INSR, ITGA5, KCNMB1, KCTD5, KDM3A, KRT7,
LAMP3, LAP3, LCP2, LMO2, LMO4, LRIF1, LYRM4, MAFB, MAGT1, MAOB, MCUB, MDM2, MED21, MEF2C, MET, MFNG, MLXIP, MMP12, MMP7, MS4A4A, MS4A6A, MSRB1, MTMR14, MYLK, MZT2A,
NCKAP1L, NELL1, NELL2, NMU, NPR3, NRGN, NRN1, NUCKS1, PCBP2, PGC, PHB2, PHLDA2, PI3, PLAC8, PLIN3, PLOD1, PLOD2, PMM2, POR, PPP4C, PRDX1, PRKCB, PRMT1, PROM1, PRPF19,
PRSS8, PSAP, PSIP1, PSMD3, PTBP1, QRSL1, RAB14, RAB5C, RAD23B, RAP1B, RBM3, RBMX, RBP4, RBPJ, RECQL, REEP1, RFC2, RPL36, RPS5, S100A7, SAP30, SDC2, SEC13, SEC16A, SELL,
SERPINA3, SERPINB9, SERPINF1, SFTPA2, SFTPB, SFTPC, SHTN1, SINHCAF, SIX1, SLC16A1, SLC1A1, SLC25A1, SLC25A6, SLC39A9, SMAD1, SPINK2, SPTBN1, SRC, SRSF1, ST6GALNAC2, SULT1A1, TAGLN2, TDO2, TES, TGM2,
TKT, TLE5, TM9SF3, TMC5, TMEM123, TMEM230, TMEM45A, TMOD3, TMSB15A, TNFRSF21, TNFSF10, TOX3, TRAM1, TUBB2A, TYMP, UBA6, UBE2S, UGP2, VKORC1, VLDLR, YME1L1

Down-regulated or lower (246):
FRZB, PODXL, SDCBP, EEF1A2, FNBP1L, EMID1, CD9, CAMP, TMPRSS3, SNCA, CHST2, IGFBP4, LPXN, GALNT3, AHSP, RAPGEF5, PRAME, SLC14A1, ARHGAP29, LYPD1, NPAS2, RGS5, CHMP6, FILIP1L, PDE10A,
PELI1, RWDD2B, PRDX2, ROCK2, MMD, CLU, VCAM1, SCG5, BPI, SLC6A8, ZNF83, MS4A3, MYBPC2, CYP4B1, NTRK2, C3, CST7, UBE2E3, TM4SF1, TNNT1, LRIG1, TOX, CLC, SMARCD3, ISYNA1,
LPAR1, CCN3, ADAMTS1, ABCC4, SPINT2, GAS6, PARP8, KLK5, SST, CDH6, DDAH1, APOLD1, ARB2A, ALDH5A1, CEACAM8, MMP8, LY75, LRRN3, ARHGEF10, NECTIN3, GRB7, SPRY1, SUPV3L1, NT5E, LIMCH1,
WT1, PTGDS, IRS2, PEG3, AREG, CHRNA3, ENPP4, CAVIN3, SPINK1, MAMLD1, ERAP1, NFATC3, DDX21, PDE8A, SLC4A7, AUTS2, MAP7, ZNF586, ADCY1, RELB, OSBPL3, IL1R1, ALCAM, GPX2, SAMSN1,
STC2, ADIRF, MEIS1, SLC39A4, CYTL1, FGFR3, SERPINI1, SPATA20, PRKACB, MCAM, NR3C1, SCUBE2, SFRP4, SCGB2A1, LXN, CHODL, KLF13, BCAM, EVI2A, P2RX5, CYP2J2, NR4A2, CLIC5, SLC7A5, IGHMBP2,
MUC16, SCGB1D2, CEACAM6, GREM1, MID1, BEX3, PDE9A, QPCT, SORL1, MEX3C, CNOT4, CFD, ADD3, SH3YL1, GALNT1, SPRY2, ODC1, ALAS2, DLD, DOK5, AGTR1, MSLN, C2CD5, GOLGA8H, OLFM4,
ACKR1, ARG1, SGK1, PAXIP1, ARNT2, CXCL12, RGCC, CYCS, FKBP4, GSPT2, SLC4A4, AQP3, RNASE1, HBB, VIL1, VPS13C, STAR, GRIA2, HOMER3, SRGN, PNMA8A, PLEKHM1, MXI1, ANKMY2, JCHAIN,
IL20RA, PHLDA1, ADAT1, ALOX5, ARHGEF40, MICALL2, TCN1, AZU1, NAMPT, SARAF, MGAM, DLK1, RPIA, ELANE, PRTN3, BHLHE41, EREG, FOXC1, MAPK6, HP, SEMA6A, LGALS3, ANXA3, SOX17, MYBPC1,
MMP9, SOX9, TFF3, COL14A1, PDE1A, DEFA4, FAM13B, CPA3, ANK2, SLC30A1, CHGB, CD40, ADO, ZFPM2, LTF, PDGFD, TSC22D1, HOXD1, G0S2, TRIM5, WIPI1, UPK3B, EPB42, HBEGF, CRISP3,
PLA2G4A, COMP, MPO, PDGFRA, CHAC1, CAST, DNAJC12, CCNB2, HBD, ORC1, PRG2, LGR5, PUDP, TARP, NUP85, TESC, SPOCK2, HNRNPH3, TOB1, S100A12, FOLR1
